Organism: Homo sapiens
Source: Enrichr library LINCS L1000 Chem Pert
Set type: genes differentially expressed after treatment with a drug or compound
Resource: https://clue.io/

Up-regulated or higher (192):
CACNA1F EIF2D NR2F6 CD164 CRISP1 DHRS12 CALCRL ITGB4 CNPPD1 AVEN XK F7 ALDH7A1 GOLGA1 RARB P4HTM DDX52 C9orf40 ARL4C HFE CDKN2A BHMT2 IFI44L GNAI3 GNAQ
ANXA11 PNLIPRP2 COL18A1 CDS2 MYNN ARL6IP4 PRKCQ CCNA2 BTF3P11 ZYX CCDC91 CEP68 RAB3GAP2 DMTN NOLC1 PPIG ST3GAL6 MPIG6B PATJ CNOT8 GRK6 HOMER3 COCH ITFG1 CNOT3
EXOC7 CCNA1 ANGEL2 TCP11L1 GK NPEPL1 CD2BP2 EDNRA GP6 HAB1 ATP6V0A1 APBB2 KIF18B REX1BD C9ORF38 ARHGAP11A COL1A1 AQP4 BBIP1 ADD3 ADAMTS2 IGHM HSP90AA1 ZNF862 HLA-C
CSNK1G2 CFH AHCYL2 ALDOB TAF7L VWA7 WASHC3 CINP HSPH1 FOSL2 MIA2 ITGB3 CCKBR TEDC2 NPTN RREB1 NPY EIF3B BNIP3 ATAD2 NUDCD3 NRG1 MAP3K4 REEP4 AIRIM
ATP6V0A2 IL22RA1 PRCP ZNF593 GNAI2 TGM2 BAX LILRB3 ACADL ZNF91 CLPTM1 NOTCH1 H2AX MACROH2A1 ZNF586 CRH EID1 NOP14-AS1 ELP4 TLL2 PMPCA HMOX2 NSG2 ALAS1 CD80
CSF2RA HBS1L CACNA1D ACOX1 ENSA PLS1 PTGES SDHAF3 APOE CARD8 ANKRA2 GHR DNMT3L POGLUT2 FBXO24 DR1 TAF9B GUCY1B2 GULP1 DLK2 DPM2 PLPBP VCAM1 EPOR CLEC16A
GTF2H3 ACOX3 MCOLN1 CEP72 RETREG2 COPS8 FBN1 ATXN2L GADD45A APBA1 DST GRTP1 GUCY1B1 CREG1 CD1B NFIB FLII FBXL12 KRT10 ACKR4 DNASE1L3 APLNR RADX ITSN1 C11orf71
ABRAXAS2 ARHGAP35 DNAH3 RASA1 NRF1 AKR1C2 FRS2 DDX42 DGCR8 CCDC144A COPS7B GSC2 CLU BIRC2 ELK1 RPA1 DAPK1

Down-regulated or lower (154):
AASDHPPT, ACSBG1, ACTN4, ACTR2, ADAM11, ADD3, ADM, ADRA1A, ADSL, AGK, AIMP2, ALX3, AMACR, ANKRD12, AOX1, APBB2, APOB, APOH, APOL1, ARHGAP25, ARID5B, ARMH3, ASGR1, ATP6V0E2, ATP6V1C1,
AURKA, B3GALT1, BAHCC1, BBIP1, BCAM, BHLHE40, BIN1, BLK, BMP4, BNC2, BTG3, C11ORF48, CACNA1I, CALY, CASKIN2, CASP10, CBS, CCL18, CCL5, CD63, CD81, CDHR1, CDK5RAP3, CDKN1C, CGGBP1,
CHD3, CISD1, CLN3, CLN8, COG2, COX7A2, CRB1, CTNS, CTRL, CYTH1, DAXX, DCAF8, DEGS1, DHX34, DMAC2L, DNAH17, DNAI2, DNAJC4, DOCK6, DSP, DTX3, EHD1, EHMT1, EIF1AX, EIF4A1,
ELK4, EP300, EPHA4, ERAP1, ERGIC3, ERLIN1, EYA2, FAIM, FAM32A, FAT1, FBXO11, FDFT1, FHL2, FTSJ1, GAL, GAPDH, GNG11, GNL3L, GPR137, H2AC8, HFE, HLA-DMA, HLF, IL21R, JMJD6,
JPT2, KCND3, KCTD5, LDB3, LINC01565, LOC100170939, MAPKAPK2, METRN, METTL4, MISP, MPP3, MTCL1, MYO1F, MYOZ1, NIPSNAP1, NMT1, NOC2L, NOP56, NOSIP, NUS1P3, NUSAP1, PCM1, POLD4, PPP2R5D, PRDX6,
PREPL, PRKAR1B, PRR15L, PUS7L, RAC2, RECK, RFX5, RPA3, RPAP1, RPN1, SESN1, SH3BP5, SMNDC1, SNHG20, STAT5B, TAFAZZIN, TLE6, TMCO1, TMEM258, TNPO2, TRMT5, TSKU, TSPAN4, TSR3, TSSK2,
USP14, XBP1, ZNF148, ZNF232

Set: CPC006 A549 6H-trichostatin a-10.0
